ENOSF1
Homo sapiens, Harmonizome dataset CM4AI KOLF21J CRISPRi Gene Perturbation Atlas

enolase superfamily member 1. This gene was originally identified as a naturally occurring antisense transcript to the human thymidylate synthase gene. Alternate splice variants have been described, one of which (named rTSalpha) represents an alternate 3'UTR that is complementary to the 3'UTR and terminal intron of the thymidylate synthase (TS) RNA and down-regulates TS expression. Other transcript variants (rTSbeta and rTSgamma) do not overlap the TS locus. The function of this gene appears to be primarily to regulate expression of the TS locus both via the antisense transcript as well as through the encoded proteins. [provided by RefSeq, Mar 2010] (NCBI Entrez Gene Database, 55556)

Set type: gene perturbation
Association: gene-gene perturbation associations by differential expression of gene A following perturbation of gene B
Measurement: gene expression by RNA-seq

Increased expression (209):
CFHR3, IER3, SIRPB1, OR2AG1, FFAR4, ARHGAP36, TYRP1, TUBB8, TNFSF10, SHCBP1L, UGT1A1, FABP1, SLFN11, MYO7A, TNFRSF13B, UCN, VTN, SACK1A, DUXB, BSND, ANKRD26, GFI1, KCNE1, CD69, IKZF3,
ACY3, SPACA3, RNF39, KCNU1, RTP5, CYP4A22, SLC10A2, ARSH, ZAP70, PTGS2, DPPA3, ANKK1, SPDYE11, ADAT3, LONRF3, S100A9, PTK6, BHMT2, VSX1, FGF6, NDRG1, SPMAP1, PDF, C20orf202, TMPRSS4,
ADRB1, WNT16, ARMCX5-GPRASP2, GATA3, GDF9, PNPLA1, TAF9B, MAN2C1, SPMIP11, SMIM32, RBM33-DT, TERB2, CBY2, CCN5, LORICRIN, PLAAT4, GBP3, LRRC72, TAS1R3, OPN5, AGT, VSX2, TNFRSF17, PRB4, LOC107986837,
LIPC, RS1, ELAVL4, P2RY2, GOLGA6L4, LDHAL6B, EXOC3L4, STK26, INSRR, TBX5, APOBEC4, SLC45A2, OVOL3, HAPLN2, ULBP1, MS4A6E, PRSS21, SCML4, ANKRD20A1, TMIGD3, EPGN, ITGA10, PRR15L, CROCC2, SLC7A4,
AICDA, ROM1, FITM1, GLT6D1, SLC4A1, KCNJ15, RAB40AL, UPF1, C11orf91, LCT, KAZALD1, HAMP, NIM1K, GLYATL3, PRF1, CYP4F22, DYTN, RORC, FOXE3, SERPINA6, CALML3, SCNN1B, CD27, MOS, OXER1,
MYOZ2, NLRP3, CD109, ZNF831, LKAAEAR1, GOLGA8T, ISLR2, CD33, CCDC178, HOXB3, GALNTL5, CRTAM, XCR1, TGM5, BPIFC, APOL3, LRRC25, RHAG, LAMP3, LY6G6D, SLC51B, IL10RA, NAT2, TEX36, TSPAN19,
TMEM156, LRRC38, TPH1, POTEF, HHEX, DCLK3, BTN2A1, GSN, TMEM165, IMPACT, ADNP2, TBC1D23, ARL17A, ROR1, BAG4, CASP9, ACTR3C, MANF, PUM3, POFUT4, TIGD6, RUFY4, CLDN5, KRT86, SLC4A3,
PCYT2, GADD45B, PCDH7, METTL24, ZW10, DSC3, CDKN1B, TLDC2, RPL3L, PABPC1L2A, SMIM10L2A, HACE1, GLDC, PIP4K2A, DENND2A, SLC25A14, CCNT1, ADM5, PRMT6, ADPRM, ANKH, IL1RAPL1, CLASP1, KCNE3, MACC1,
NUDC, GNB1L, POU6F1, PPM1L, ZNF143, SLAIN1, SYT2, ARHGEF10, BCL2L13

Decreased expression (89):
- NYNRIN (NYN domain and retroviral integrase containing)
- HES7 (hes family bHLH transcription factor 7)
- GPR151 (G protein-coupled receptor 151)
- MLN (motilin)
- ONECUT2 (one cut homeobox 2)
- TMLHE (trimethyllysine hydroxylase, epsilon)
- RPA4 (replication protein A4)
- KCNK9 (potassium two pore domain channel subfamily K member 9)
- LYST (lysosomal trafficking regulator)
- IFIT1B (interferon induced protein with tetratricopeptide repeats 1B)
- DDX4 (DEAD-box helicase 4)
- SCG2 (secretogranin II)
- GPAT2 (glycerol-3-phosphate acyltransferase 2, mitochondrial)
- TPPP (tubulin polymerization promoting protein)
- KIF14 (kinesin family member 14)
- GPT2 (glutamic--pyruvic transaminase 2)
- TMC3 (transmembrane channel like 3)
- MSANTD1 (Myb/SANT DNA binding domain containing 1)
- CFAP45 (cilia and flagella associated protein 45)
- C8orf48 (chromosome 8 open reading frame 48)
- USP24 (ubiquitin specific peptidase 24)
- SPOCK2 (SPARC (osteonectin), cwcv and kazal like domains proteoglycan 2)
- EPHB3 (EPH receptor B3)
- FPR1 (formyl peptide receptor 1)
- LOC122526780 (uncharacterized LOC122526780)
- MICAL3 (microtubule associated monooxygenase, calponin and LIM domain containing 3)
- PRRT1B (proline rich transmembrane protein 1B)
- KCNA7 (potassium voltage-gated channel subfamily A member 7)
- PCDHAC2 (protocadherin alpha subfamily C, 2)
- NPY2R (neuropeptide Y receptor Y2)
- TEX19 (testis expressed 19)
- CLDN14 (claudin 14)
- TPRG1L (tumor protein p63 regulated 1 like)
- GPR12 (G protein-coupled receptor 12)
- PKHD1L1 (PKHD1 like 1)
- AKNAD1 (AKNA domain containing 1)
- GJA9 (gap junction protein alpha 9)
- GPR6 (G protein-coupled receptor 6)
- CRHR1 (corticotropin releasing hormone receptor 1)
- EVPLL (envoplakin like)
- CLDN16 (claudin 16)
- SYNPO (synaptopodin)
- RSL24D1 (ribosomal L24 domain containing 1)
- UQCRH (ubiquinol-cytochrome c reductase hinge protein)
- PIERCE1 (piercer of microtubule wall 1)
- SETD1A (SET domain containing 1A, histone lysine methyltransferase)
- SEC11A (SEC11 homolog A, signal peptidase complex subunit)
- ENOSF1 (enolase superfamily member 1)
- MEOX2 (mesenchyme homeobox 2)
- GNPDA1 (glucosamine-6-phosphate deaminase 1)
- SOX30 (SRY-box transcription factor 30)
- HNRNPM (heterogeneous nuclear ribonucleoprotein M)
- NPIPB7 (nuclear pore complex interacting protein family member B7)
- SPCS2 (signal peptidase complex subunit 2)
- PHLDB3 (pleckstrin homology like domain family B member 3)
- RPLP1 (ribosomal protein lateral stalk subunit P1)
- ATP13A2 (ATPase cation transporting 13A2)
- PLGRKT (plasminogen receptor with a C-terminal lysine)
- GNRH1 (gonadotropin releasing hormone 1)
- HSD17B14 (hydroxysteroid 17-beta dehydrogenase 14)
- HERC6 (HECT and RLD domain containing E3 ubiquitin protein ligase family member 6)
- TXNL4A (thioredoxin like 4A)
- STON2 (stonin 2)
- NNT (nicotinamide nucleotide transhydrogenase)
- PAQR3 (progestin and adipoQ receptor family member 3)
- FANCI (FA complementation group I)
- ZDHHC17 (zDHHC palmitoyltransferase 17)
- RPL35 (ribosomal protein L35)
- ANKAR (ankyrin and armadillo repeat containing)
- SMIM1 (small integral membrane protein 1 (Vel blood group))
- TMSB10 (thymosin beta 10)
- SLC16A4 (solute carrier family 16 member 4)
- CFAP57 (cilia and flagella associated protein 57)
- ANKRD7 (ankyrin repeat domain 7)
- APOE (apolipoprotein E)
- GRAMD1A (GRAM domain containing 1A)
- ENO1 (enolase 1)
- MLIP (muscular LMNA interacting protein)
- ARHGEF28 (Rho guanine nucleotide exchange factor 28)
- DNAH6 (dynein axonemal heavy chain 6)
- KHDRBS2 (KH RNA binding domain containing, signal transduction associated 2)
- AHCY (adenosylhomocysteinase)
- ZNF160 (zinc finger protein 160)
- UBA1 (ubiquitin like modifier activating enzyme 1)
- ANP32A (acidic nuclear phosphoprotein 32 family member A)
- YBEY (ybeY metalloendoribonuclease)
- MROH9 (maestro heat like repeat family member 9)
- LSM3 (LSM3 homolog, U6 small nuclear RNA and mRNA degradation associated)
- CD96 (CD96 molecule)
